CPC006 A375 6H-sid 26681509-88.8
Homo sapiens, Enrichr library LINCS L1000 Chem Pert

Set type: genes differentially expressed after treatment with a drug or compound
Resource: https://clue.io/

Up-regulated or higher (20):
JUN, C5, PLS1, MNAT1, CCDC144A, CCL25, CDH3, BNC2, CBLL1, FBXO9, CDC45, UBE2C, ANP32A, UBQLN2, CEP97, SYNGR3, IFNGR1, AMZ2, AP2S1, DSG2

Down-regulated or lower (13):
- APPBP2 (amyloid beta precursor protein binding protein 2)
- BAHCC1 (BAH domain and coiled-coil containing 1)
- CAPRIN2 (caprin family member 2)
- EBP (EBP cholestenol delta-isomerase)
- HLA-DMA (major histocompatibility complex, class II, DM alpha)
- HROB (homologous recombination factor with OB-fold)
- IGF1R (insulin like growth factor 1 receptor)
- LINC01565 (long independently transcribed non-coding RNA 1565)
- LPGAT1 (lysophosphatidylglycerol acyltransferase 1)
- OR10J1 (olfactory receptor family 10 subfamily J member 1)
- RPN1 (ribophorin I)
- WNT7A (Wnt family member 7A)
- WSB2 (WD repeat and SOCS box containing 2)
